Organism: Homo sapiens
Source: Harmonizome dataset Tahoe Therapeutics Tahoe 100M Perturbation Atlas
Set type: drug perturbation
Association: gene-drug perturbation associations by differential expression of gene following drug perturbation
Measurement: gene expression by RNA-seq

Increased expression (100):
DSCAM, FTH1, EEF2, IGFBP3, CALR, CEP250, ADM, MYH9, WAC, BHLHE40, SETD5, CD44, SDC4, TAF1D, SREK1, UBR5, HSPA8, SEC23A, POLR2A, SF3B1, RAB6A, CLTC, SLC2A3, CPNE1, FMNL2,
RPL4, NPM1, PALM2AKAP2, HNRNPA2B1, AKAP13, CLINT1, ANKRD11, NUP58, PPP6R3, HOOK2, NIPBL, KTN1, FLNA, PPP1R15A, RACGAP1, KMT2E, RBM39, NCAPD2, CCNL1, FUS, RPL7A, ANXA2, ZC3H13, YAP1, LRRFIP1,
SPTBN1, DLGAP4, SMAD3, USP15, ASXL1, FAM193A, CAPRIN2, HNRNPU, AP2B1, BIRC6, ECT2, PTMA, TRPC4AP, NFAT5, EIF4B, SPAG9, PSME4, FXR1, YBX3, RANBP2, ADAM17, ITSN2, ACTG1, HIVEP2, ERBIN,
TOP2B, CTNND1, RAB5A, MAP3K2, APP, YBX1, NUMA1, DGKD, UBR4, EGFR, ERC1, BCLAF1, HDLBP, NGLY1, ELP2, LRRFIP2, SAMD4A, GOLGA4, EIF4H, STAT3, ZFAND3, CYTH1, DERA, CANX, SOD2

Decreased expression (100):
- GAPDH (glyceraldehyde-3-phosphate dehydrogenase)
- ZC3HAV1 (zinc finger CCCH-type containing, antiviral 1)
- RPLP1 (ribosomal protein lateral stalk subunit P1)
- ZNF292 (zinc finger protein 292)
- IMMP2L (inner mitochondrial membrane peptidase subunit 2)
- RPL30 (ribosomal protein L30)
- ZBTB20 (zinc finger and BTB domain containing 20)
- ITGA2 (integrin subunit alpha 2)
- CALM1 (calmodulin 1)
- EXOC4 (exocyst complex component 4)
- NFE2L2 (NFE2 like bZIP transcription factor 2)
- PDE4D (phosphodiesterase 4D)
- TAS2R14 (taste 2 receptor member 14)
- BCAS3 (BCAS3 microtubule associated cell migration factor)
- ERO1A (endoplasmic reticulum oxidoreductase 1 alpha)
- RPL27A (ribosomal protein L27a)
- ZMYND8 (zinc finger MYND-type containing 8)
- RPL35A (ribosomal protein L35a)
- WNK1 (WNK lysine deficient protein kinase 1)
- XRN1 (5'-3' exoribonuclease 1)
- SDCCAG8 (SHH signaling and ciliogenesis regulator SDCCAG8)
- ERCC6L2 (ERCC excision repair 6 like 2)
- PRH1 (proline rich protein HaeIII subfamily 1)
- FBXL7 (F-box and leucine rich repeat protein 7)
- ATG10 (autophagy related 10)
- SMYD3 (SET and MYND domain containing 3)
- EFNA5 (ephrin A5)
- APOLD1 (apolipoprotein L domain containing 1)
- ASH1L (ASH1 like histone lysine methyltransferase)
- RIN2 (Ras and Rab interactor 2)
- RPS28 (ribosomal protein S28)
- PGK1 (phosphoglycerate kinase 1)
- ZBTB38 (zinc finger and BTB domain containing 38)
- ZC3H12B (zinc finger CCCH-type containing 12B)
- USP34 (ubiquitin specific peptidase 34)
- DPYD (dihydropyrimidine dehydrogenase)
- HMGA2 (high mobility group AT-hook 2)
- THSD4 (thrombospondin type 1 domain containing 4)
- BRIP1 (BRCA1 interacting DNA helicase 1)
- HMGB1 (high mobility group box 1)
- WDR70 (WD repeat domain 70)
- RHOBTB3 (Rho related BTB domain containing 3)
- ENO1 (enolase 1)
- VIM (vimentin)
- DSTN (destrin, actin depolymerizing factor)
- PHLDA1 (pleckstrin homology like domain family A member 1)
- BCKDHB (branched chain keto acid dehydrogenase E1 subunit beta)
- NALCN (sodium leak channel, non-selective)
- DEK (DEK proto-oncogene)
- TRA2B (transformer 2 beta homolog)
- EGR1 (early growth response 1)
- AKAP9 (A-kinase anchoring protein 9)
- TUBA1B (tubulin alpha 1b)
- GCC2 (GRIP and coiled-coil domain containing 2)
- ZSWIM6 (zinc finger SWIM-type containing 6)
- FBXL17 (F-box and leucine rich repeat protein 17)
- SNX14 (sorting nexin 14)
- RPS13 (ribosomal protein S13)
- VCL (vinculin)
- CCNH (cyclin H)
- RPL15 (ribosomal protein L15)
- MT2A (metallothionein 2A)
- NUCKS1 (nuclear casein kinase and cyclin dependent kinase substrate 1)
- BPTF (bromodomain PHD finger transcription factor)
- TOP2A (DNA topoisomerase II alpha)
- BICD1 (BICD cargo adaptor 1)
- RPL37 (ribosomal protein L37)
- MBD5 (methyl-CpG binding domain protein 5)
- CKAP2 (cytoskeleton associated protein 2)
- LGALS1 (galectin 1)
- CKAP2L (cytoskeleton associated protein 2L)
- KLHL5 (kelch like family member 5)
- MPP2 (MAGUK p55 scaffold protein 2)
- NBEA (neurobeachin)
- SLC30A7 (solute carrier family 30 member 7)
- NBEAL1 (neurobeachin like 1)
- WDPCP (WD repeat containing planar cell polarity effector)
- RPL35 (ribosomal protein L35)
- PTPRK (protein tyrosine phosphatase receptor type K)
- INVS (inversin)
- PRKDC (protein kinase, DNA-activated, catalytic subunit)
- ATP11A (ATPase phospholipid transporting 11A)
- PBX3 (PBX homeobox 3)
- HMMR (hyaluronan mediated motility receptor)
- VPS13B (vacuolar protein sorting 13 homolog B)
- PKM (pyruvate kinase M1/2)
- IFIT2 (interferon induced protein with tetratricopeptide repeats 2)
- RPL36A (ribosomal protein L36a)
- LOC112694756 (uncharaterized LOC112694756)
- FRS2 (fibroblast growth factor receptor substrate 2)
- CCND1 (cyclin D1)
- WWOX (WW domain containing oxidoreductase)
- RACK1 (receptor for activated C kinase 1)
- EXOC6B (exocyst complex component 6B)
- IFIH1 (interferon induced with helicase C domain 1)
- RNF111 (ring finger protein 111)
- MYADM (myeloid associated differentiation marker)
- PFN1 (profilin 1)
- PRELID2 (PRELI domain containing 2)
- PAIP2 (poly(A) binding protein interacting protein 2)

Gene set: Delamanid_SW 1271
Delamanid perturbation in SW 1271 cell line (Tahoe Therapeutics)
